Organism: Homo sapiens
Source: Harmonizome dataset Tahoe Therapeutics Tahoe 100M Perturbation Atlas
Set type: drug perturbation
Association: gene-drug perturbation associations by differential expression of gene following drug perturbation
Measurement: gene expression by RNA-seq

Increased expression (100):
IGFBP3 NRXN3 EGFR CDH13 TRIO VCL RABGEF1 ASPH PTPN12 ZBTB20 BACE2 SEC24A TTC3 DCBLD2 SDK1 GBE1 NAV1 ITGAV HDAC9 CALD1 F3 ITFG1 SEMA5A DPYSL2 HNRNPC
INTS6 MYOF ANLN HIP1 INSIG2 RAB31 DMTF1 FNIP1 SAMD4A DSTN COG5 HERC4 AKAP9 SLC25A51 RAP1A VEGFC ABL2 AKAP12 SMURF1 NCOR1 GLIS3 ARHGAP24 PRELID2 PDLIM5 MYH9
CELF1 YEATS2 VPS13B CORO1C HNRNPR SLC4A7 SIPA1L1 FAM107B HNRNPA2B1 RNF145 MACF1 SOX5 NBEAL1 ACER3 WRN WWTR1 RPS6KA3 RASAL2 SH3KBP1 SND1 LPP RND3 NUDCD3 ATP13A3 KRIT1
RAD51B XPO1 UBE2E1 AGO3 MSI2 SUCO GPATCH2L CACUL1 ALK SPATS2L AUH ETNK1 ERO1A DYNC1LI2 DST EPC2 MPRIP HNRNPD FMNL2 MBTD1 ECPAS EFNA5 RALGAPB ZNF644 WSB1

Decreased expression (100):
- GAPDH (glyceraldehyde-3-phosphate dehydrogenase)
- MT2A (metallothionein 2A)
- TMSB10 (thymosin beta 10)
- B2M (beta-2-microglobulin)
- SDC4 (syndecan 4)
- HLA-B (major histocompatibility complex, class I, B)
- COL1A2 (collagen type I alpha 2 chain)
- UBC (ubiquitin C)
- CCNI (cyclin I)
- COL1A1 (collagen type I alpha 1 chain)
- SPARC (secreted protein acidic and cysteine rich)
- ENO1 (enolase 1)
- PTMA (prothymosin alpha)
- TGFBI (transforming growth factor beta induced)
- FN1 (fibronectin 1)
- TXNIP (thioredoxin interacting protein)
- ARID4B (AT-rich interaction domain 4B)
- COL6A1 (collagen type VI alpha 1 chain)
- CALU (calumenin)
- TPT1 (tumor protein, translationally-controlled 1)
- CYP1B1 (cytochrome P450 family 1 subfamily B member 1)
- EEF2 (eukaryotic translation elongation factor 2)
- NAMPT (nicotinamide phosphoribosyltransferase)
- LDHA (lactate dehydrogenase A)
- ITGA5 (integrin subunit alpha 5)
- LGALS1 (galectin 1)
- ACTG1 (actin gamma 1)
- LOX (lysyl oxidase)
- CALR (calreticulin)
- ZC3HAV1 (zinc finger CCCH-type containing, antiviral 1)
- VIM (vimentin)
- SEC31A (SEC31 homolog A, COPII component)
- H3-3B (H3.3 histone B)
- PABPC1 (poly(A) binding protein cytoplasmic 1)
- SLC2A3 (solute carrier family 2 member 3)
- NDRG1 (N-myc downstream regulated 1)
- GRB10 (growth factor receptor bound protein 10)
- BASP1 (brain abundant membrane attached signal protein 1)
- KMT2E (lysine methyltransferase 2E (inactive))
- AHNAK (AHNAK nucleoprotein)
- COL5A2 (collagen type V alpha 2 chain)
- JUN (Jun proto-oncogene, AP-1 transcription factor subunit)
- ITGA3 (integrin subunit alpha 3)
- RIGI (RNA sensor RIG-I)
- WTAP (WT1 associated protein)
- YWHAZ (tyrosine 3-monooxygenase/tryptophan 5-monooxygenase activation protein zeta)
- POTEF (POTE ankyrin domain family member F)
- RPL32 (ribosomal protein L32)
- RPS11 (ribosomal protein S11)
- BSG (basigin (Ok blood group))
- RPLP1 (ribosomal protein lateral stalk subunit P1)
- S100A9 (S100 calcium binding protein A9)
- P4HB (prolyl 4-hydroxylase subunit beta)
- GANAB (glucosidase II alpha subunit)
- FTL (ferritin light chain)
- DSCAM (DS cell adhesion molecule)
- IL6 (interleukin 6)
- SMAD3 (SMAD family member 3)
- SPAG9 (sperm associated antigen 9)
- RPL28 (ribosomal protein L28)
- DKK3 (dickkopf Wnt signaling pathway inhibitor 3)
- SRPK2 (SRSF protein kinase 2)
- EFHD2 (EF-hand domain family member D2)
- ECE1 (endothelin converting enzyme 1)
- EIF4A1 (eukaryotic translation initiation factor 4A1)
- FLNB (filamin B)
- GNAS (GNAS complex locus)
- POLR2A (RNA polymerase II subunit A)
- ELF2 (E74 like ETS transcription factor 2)
- FBN1 (fibrillin 1)
- RPL34 (ribosomal protein L34)
- SERPINE2 (serpin family E member 2)
- ANXA5 (annexin A5)
- ARRDC3 (arrestin domain containing 3)
- STAT3 (signal transducer and activator of transcription 3)
- FEZ2 (fasciculation and elongation protein zeta 2)
- RPL23 (ribosomal protein L23)
- RPLP2 (ribosomal protein lateral stalk subunit P2)
- RPS25 (ribosomal protein S25)
- HSP90AB1 (heat shock protein 90 alpha family class B member 1)
- UGP2 (UDP-glucose pyrophosphorylase 2)
- NUCKS1 (nuclear casein kinase and cyclin dependent kinase substrate 1)
- AKT3 (AKT serine/threonine kinase 3)
- GFPT2 (glutamine--fructose-6-phosphate transaminase 2)
- NACA (nascent polypeptide associated complex subunit alpha)
- CSDE1 (cold shock domain containing E1)
- COL4A2 (collagen type IV alpha 2 chain)
- DPYD (dihydropyrimidine dehydrogenase)
- DNAJC1 (DnaJ heat shock protein family (Hsp40) member C1)
- RERE (arginine-glutamic acid dipeptide repeats)
- GSK3B (glycogen synthase kinase 3 beta)
- PAFAH1B1 (platelet activating factor acetylhydrolase 1b regulatory subunit 1)
- FLNA (filamin A)
- ARL8B (ARF like GTPase 8B)
- SLC38A1 (solute carrier family 38 member 1)
- CAMSAP2 (calmodulin regulated spectrin associated protein family member 2)
- GNAQ (G protein subunit alpha q)
- COXFA4 (cytochrome c oxidase associated subunit FA4)
- MARCHF6 (membrane associated ring-CH-type finger 6)
- SERPINE1 (serpin family E member 1)

Gene set: Tofacitinib_SW 1088
Tofacitinib perturbation in SW 1088 cell line (Tahoe Therapeutics)
